CPC010 A375 6H-BRD-K99633092-10.0
Homo sapiens, Enrichr library LINCS L1000 Chem Pert

Set type: genes differentially expressed after treatment with a drug or compound
Resource: https://clue.io/

Up-regulated or higher (171):
GPR22, ANXA4, PTPRF, AKAP8L, ARHGEF3, ARL6IP4, B3GNT1, GABRB3, NOX4, SOX11, IFNA2, SQOR, BTF3P11, NABP1, CRKL, APEH, GPR107, REEP4, FUBP1, ADCYAP1, CACNG4, TMEM97, BCL7C, EPOR, ANXA11,
FAM174C, CCL25, CD44, KAT7, SKIC2, ELF5, FAM149B1, ASRGL1, DYSF, UBE2C, NPEPL1, P4HA2, CCND2, CDC40, DCUN1D4, ANKRD10, CCDC59, NR0B2, ELAC2, C11orf71, GCFC2, DSG2, CDH3, PLXNA1, GLP2R,
CALM3, CGA, HIGD1B, PWP1, IGHM, CCKBR, EN1, DNAAF2, CHMP6, C2CD5, PHGDH, MNAT1, PODNL1, ITGA6, SMNDC1, HEMK1, AK2, RGS5, FGF5, ITGA5, DGCR11, FGF6, HNRNPDL, ARHGAP35, RASA1,
CNOT8, FBXL12, PRY, AMDHD2, UTP14A, DR1, ASMTL-AS1, HFE, FLAD1, FOXC2, ECH1, SLC27A3, TAF1A, PAGR1, CD4, GTF2E2, MELK, ARG2, CEP104, COPZ2, BSPRY, AASS, GART, RPA1, TLCD3A,
ZNF586, HACD3, HLF, DYRK2, AQP1, CACNG5, GARRE1, RNF167, ARID5B, IFI44L, KLHL21, UBTD1, ARFGAP1, GJB3, GPATCH8, LAP3, HSPH1, HCFC2, UTP25, CLEC16A, CHMP4A, GPSM3, OR10H2, AKAP9, EI24,
BCL2L14, ABCA5, HOMER2, C1orf116, HLA-C, GMEB2, APOE, CCR9, NFIB, ARHGAP33, ART1, C2orf42, CALU, MAP2K5, HNF4G, RAD50, ANP32A, CFH, ADAM11, TJAP1, SZRD1, H2BC4, PPP2R2D, KCNF1, REG1CP,
AP2S1, C5, CACNB2, ANKRD17, EGFR, GALNS, ODR4, HSP90B1, UBQLN2, ATG13, SYK, DICER1, INKA2, MAP3K7, PTK2B, RENBP, HIGD2A, AURKA, KHDRBS3, ITGB4, ADH5

Down-regulated or lower (102):
- PGCKA1 (PDCD10 and GCKIII kinases associated 1)
- LINC01565 (long independently transcribed non-coding RNA 1565)
- EVI5 (ecotropic viral integration site 5)
- COPE (coat protein complex I subunit epsilon)
- COL18A1 (collagen type XVIII alpha 1 chain)
- RRN3 (RNA polymerase I transcription factor RRN3)
- CRYBB1 (crystallin beta B1)
- HMG20B (high mobility group 20B)
- EPHA4 (EPH receptor A4)
- COL6A1 (collagen type VI alpha 1 chain)
- SLC35F6 (solute carrier family 35 member F6)
- COL10A1 (collagen type X alpha 1 chain)
- KPLCE (KPRP N-terminal and LCE C-terminal like protein)
- PPP1R15A (protein phosphatase 1 regulatory subunit 15A)
- WDTC1 (WD and tetratricopeptide repeats 1)
- ALDH7A1 (aldehyde dehydrogenase 7 family member A1)
- FAM114A2 (family with sequence similarity 114 member A2)
- CLUL1 (clusterin like 1)
- GZMK (granzyme K)
- GTPBP4 (GTP binding protein 4)
- DPY19L2P2 (DPY19L2 pseudogene 2)
- STAT5B (signal transducer and activator of transcription 5B)
- EHBP1 (EH domain binding protein 1)
- CACNA1I (calcium voltage-gated channel subunit alpha1 I)
- EBP (EBP cholestenol delta-isomerase)
- CTNNA1 (catenin alpha 1)
- BDH1 (3-hydroxybutyrate dehydrogenase 1)
- CCL5 (C-C motif chemokine ligand 5)
- CA5BP1 (carbonic anhydrase 5B pseudogene 1)
- EPS8L2 (EPS8 signaling adaptor L2)
- AOPEP (aminopeptidase O (putative))
- ADM (adrenomedullin)
- ATXN7L1 (ataxin 7 like 1)
- FBXW10B (F-box and WD repeat domain containing 10B)
- DNPH1 (2'-deoxynucleoside 5'-phosphate N-hydrolase 1)
- COL4A3 (collagen type IV alpha 3 chain)
- EYA2 (EYA transcriptional coactivator and phosphatase 2)
- CD207 (CD207 molecule)
- GALE (UDP-galactose-4-epimerase)
- CCDC40 (coiled-coil domain 40 molecular ruler complex subunit)
- COBLL1 (cordon-bleu WH2 repeat protein like 1)
- DFFB (DNA fragmentation factor subunit beta)
- IREB2 (iron responsive element binding protein 2)
- CDKN2A (cyclin dependent kinase inhibitor 2A)
- TALDO1 (transaldolase 1)
- KNOP1 (lysine rich nucleolar protein 1)
- PRDM4 (PR/SET domain 4)
- FAM222B (family with sequence similarity 222 member B)
- CLDN11 (claudin 11)
- DIO3 (iodothyronine deiodinase 3)
- RUVBL1 (RuvB like AAA ATPase 1)
- CHN2 (chimerin 2)
- IDH2 (isocitrate dehydrogenase (NADP(+)) 2)
- NR4A2 (nuclear receptor subfamily 4 group A member 2)
- GTF3A (general transcription factor IIIA)
- DHDDS (dehydrodolichyl diphosphate synthase subunit)
- SMC4 (structural maintenance of chromosomes 4)
- CMTM6 (CKLF like MARVEL transmembrane domain containing 6)
- ACTL7A (actin like 7A)
- PUF60 (poly(U) binding splicing factor 60)
- CLEC1B (C-type lectin domain family 1 member B)
- EFHC1 (EF-hand domain containing 1)
- PDLIM1 (PDZ and LIM domain 1)
- APOA1 (apolipoprotein A1)
- ADCY9 (adenylate cyclase 9)
- COMMD4 (COMM domain containing 4)
- TLE6 (TLE family member 6, subcortical maternal complex member)
- GTF2IRD1 (GTF2I repeat domain containing 1)
- PPP1R7 (protein phosphatase 1 regulatory subunit 7)
- PTMA (prothymosin alpha)
- ATP5MG (ATP synthase membrane subunit g)
- KIF14 (kinesin family member 14)
- CPSF7 (cleavage and polyadenylation specific factor 7)
- ABI2 (abl interactor 2)
- GABRR2 (gamma-aminobutyric acid type A receptor subunit rho2)
- CARD10 (caspase recruitment domain family member 10)
- MTCL1 (microtubule crosslinking factor 1)
- MAPKAPK2 (MAPK activated protein kinase 2)
- BCKDHB (branched chain keto acid dehydrogenase E1 subunit beta)
- CSTF1 (cleavage stimulation factor subunit 1)
- CREB1 (cAMP responsive element binding protein 1)
- CACNA1S (calcium voltage-gated channel subunit alpha1 S)
- RIPOR1 (RHO family interacting cell polarization regulator 1)
- GTF2E1 (general transcription factor IIE subunit 1)
- CHEK2 (checkpoint kinase 2)
- IGF2R (insulin like growth factor 2 receptor)
- CCL22 (C-C motif chemokine ligand 22)
- CASP7 (caspase 7)
- TNFAIP8 (TNF alpha induced protein 8)
- EIF3M (eukaryotic translation initiation factor 3 subunit M)
- ALDOA (aldolase, fructose-bisphosphate A)
- CNN3 (calponin 3)
- COPB2 (coat protein complex I subunit beta 2)
- CCDC33 (coiled-coil domain containing 33)
- DNAJB6 (DnaJ heat shock protein family (Hsp40) member B6)
- TRIM2 (tripartite motif containing 2)
- SKP1 (S-phase kinase associated protein 1)
- DAAM2 (dishevelled associated activator of morphogenesis 2)
- CD209 (CD209 molecule)
- LINC00574 (long independently transcribed non-coding RNA 574)
- BCL6 (BCL6 transcription repressor)
- TANC2 (tetratricopeptide repeat, ankyrin repeat and coiled-coil containing 2)
